Set: homosalate-4533
Species: Homo sapiens
Database: Harmonizome dataset CMAP Signatures of Differentially Expressed Genes for Small Molecules
Set type: small molecule perturbation
Association: gene-small molecule associations by differential expression of gene following small molecule perturbation
Measurement: gene expression by microarray

Increased expression (99):
- AFF4 (ALF transcription elongation factor 4)
- CDK13 (cyclin dependent kinase 13)
- CXCR2 (C-X-C motif chemokine receptor 2)
- ZNF639 (zinc finger protein 639)
- GK (glycerol kinase)
- CHGA (chromogranin A)
- MAP3K13 (mitogen-activated protein kinase kinase kinase 13)
- CRKL (CRK like proto-oncogene, adaptor protein)
- GPNMB (glycoprotein nmb)
- RAB14 (RAB14, member RAS oncogene family)
- GRAMD1C (GRAM domain containing 1C)
- LMOD1 (leiomodin 1)
- IMPG2 (interphotoreceptor matrix proteoglycan 2)
- KCNJ5 (potassium inwardly rectifying channel subfamily J member 5)
- NRP1 (neuropilin 1)
- ZXDB (zinc finger X-linked duplicated B)
- DTNA (dystrobrevin alpha)
- SOS2 (SOS Ras/Rho guanine nucleotide exchange factor 2)
- EFEMP2 (EGF-like fibulin extracellular matrix protein 2)
- CLCA2 (chloride channel accessory 2)
- PFKFB2 (6-phosphofructo-2-kinase/fructose-2,6-biphosphatase 2)
- IGHG1 (immunoglobulin heavy constant gamma 1 (G1m marker))
- GVINP1 (GTPase, very large interferon inducible pseudogene 1)
- LOX (lysyl oxidase)
- FYB1 (FYN binding protein 1)
- GALR2 (galanin receptor 2)
- KIT (KIT proto-oncogene, receptor tyrosine kinase)
- NEBL (nebulette)
- CILP (cartilage intermediate layer protein)
- MPPE1 (metallophosphoesterase 1)
- CASP10 (caspase 10)
- TUBA4B (tubulin alpha 4b)
- TM4SF4 (transmembrane 4 L six family member 4)
- BCL2 (BCL2 apoptosis regulator)
- MLLT3 (MLLT3 super elongation complex subunit)
- DEPP1 (DEPP autophagy regulator 1)
- LOC157562
- RAD23B (RAD23 nucleotide excision repair protein B)
- SYT11 (synaptotagmin 11)
- RBM34 (RNA binding motif protein 34)
- ONECUT1 (one cut homeobox 1)
- DDX28 (DEAD-box helicase 28)
- MAPK8 (mitogen-activated protein kinase 8)
- ATAD5 (ATPase family AAA domain containing 5)
- PHEX (phosphate regulating endopeptidase X-linked)
- ATF7IP (activating transcription factor 7 interacting protein)
- MAGEB2 (MAGE family member B2)
- MIOS (meiosis regulator for oocyte development)
- RHEB (Ras homolog, mTORC1 binding)
- KDM5B (lysine demethylase 5B)
- CNOT9 (CCR4-NOT transcription complex subunit 9)
- HFE (homeostatic iron regulator)
- PKNOX1 (PBX/knotted 1 homeobox 1)
- VGLL3 (vestigial like family member 3)
- CLBA1 (clathrin binding box of aftiphilin containing 1)
- SPON1 (spondin 1)
- FGF1 (fibroblast growth factor 1)
- CDON (cell adhesion associated, oncogene regulated)
- PRKCA (protein kinase C alpha)
- KANSL3 (KAT8 regulatory NSL complex subunit 3)
- FLT1 (fms related receptor tyrosine kinase 1)
- RBM26 (RNA binding motif protein 26)
- MLLT10 (MLLT10 histone lysine methyltransferase DOT1L cofactor)
- CLTA (clathrin light chain A)
- TUBA3C (tubulin alpha 3c)
- SMCP (sperm mitochondria associated cysteine rich protein)
- PDK4 (pyruvate dehydrogenase kinase 4)
- CASQ2 (calsequestrin 2)
- AGTR1 (angiotensin II receptor type 1)
- ZFP36L1 (ZFP36 like 1 zinc finger CCCH-type)
- LSM4 (LSM4 homolog, U6 small nuclear RNA and mRNA degradation associated)
- TBXA2R (thromboxane A2 receptor)
- ST3GAL5 (ST3 beta-galactoside alpha-2,3-sialyltransferase 5)
- GPLD1 (glycosylphosphatidylinositol specific phospholipase D1)
- KANSL1L (KAT8 regulatory NSL complex subunit 1 like)
- BTG2 (BTG anti-proliferation factor 2)
- GNA15 (G protein subunit alpha 15)
- HNF1A (HNF1 homeobox A)
- COPG2IT1 (COPG2 imprinted transcript 1)
- MEG3 (maternally expressed 3)
- BAIAP3 (BAI1 associated protein 3)
- HOXB2 (homeobox B2)
- POLDIP3 (DNA polymerase delta interacting protein 3)
- CNNM4 (cyclin and CBS domain divalent metal cation transport mediator 4)
- ELF3 (E74 like ETS transcription factor 3)
- BGN (biglycan)
- SLC5A3 (solute carrier family 5 member 3)
- MTHFR (methylenetetrahydrofolate reductase)
- UBE3A (ubiquitin protein ligase E3A)
- SARM1 (sterile alpha and TIR motif containing 1)
- LRRN3 (leucine rich repeat neuronal 3)
- PDGFA (platelet derived growth factor subunit A)
- KRT17 (keratin 17)
- HDAC11 (histone deacetylase 11)
- ANKRD7 (ankyrin repeat domain 7)
- MATN3 (matrilin 3)
- STK24 (serine/threonine kinase 24)
- CDKN1C (cyclin dependent kinase inhibitor 1C)
- SLC16A3 (solute carrier family 16 member 3)

Decreased expression (99):
- TIMM50 (translocase of inner mitochondrial membrane 50)
- ALPK1 (alpha kinase 1)
- FOXN2 (forkhead box N2)
- SLC35C1 (solute carrier family 35 member C1)
- TEP1 (telomerase associated protein 1)
- MRNIP (MRN complex interacting protein)
- SYT17 (synaptotagmin 17)
- ANP32A-IT1 (ANP32A intronic transcript 1)
- ULK1 (unc-51 like autophagy activating kinase 1)
- ANXA2P1 (annexin A2 pseudogene 1)
- DYRK4 (dual specificity tyrosine phosphorylation regulated kinase 4)
- INPPL1 (inositol polyphosphate phosphatase like 1)
- USB1 (U6 snRNA biogenesis phosphodiesterase 1)
- SMU1 (SMU1 DNA replication regulator and spliceosomal factor)
- C1S (complement C1s)
- CHRNB1 (cholinergic receptor nicotinic beta 1 subunit)
- DEPTOR (DEP domain containing MTOR interacting protein)
- FMO4 (flavin containing dimethylaniline monoxygenase 4)
- FAM120C (family with sequence similarity 120 member C)
- VEZT (vezatin, adherens junctions transmembrane protein)
- KLF3 (KLF transcription factor 3)
- TBC1D12 (TBC1 domain family member 12)
- BAAT (bile acid-CoA:amino acid N-acyltransferase)
- KMT5A (lysine methyltransferase 5A)
- OSBP2 (oxysterol binding protein 2)
- MFGE8 (milk fat globule EGF and factor V/VIII domain containing)
- AMDHD2 (amidohydrolase domain containing 2)
- RPP25 (ribonuclease P/MRP subunit p25)
- H4C4 (H4 clustered histone 4)
- TUBG2 (tubulin gamma 2)
- DNAL4 (dynein axonemal light chain 4)
- TNRC6B (trinucleotide repeat containing adaptor 6B)
- ZNF358 (zinc finger protein 358)
- PROSER1 (proline and serine rich 1)
- H1-6 (H1.6 linker histone, cluster member)
- SIRT6 (sirtuin 6)
- TRPC5 (transient receptor potential cation channel subfamily C member 5)
- RHOBTB2 (Rho related BTB domain containing 2)
- CDH10 (cadherin 10)
- ARHGEF16 (Rho guanine nucleotide exchange factor 16)
- KRT4 (keratin 4)
- IQSEC2 (IQ motif and Sec7 domain ArfGEF 2)
- TGFBI (transforming growth factor beta induced)
- ITPKA (inositol-trisphosphate 3-kinase A)
- SMR3A (submaxillary gland androgen regulated protein 3A)
- MAST3 (microtubule associated serine/threonine kinase 3)
- CLN6 (CLN6 transmembrane ER protein)
- NSD1 (nuclear receptor binding SET domain protein 1)
- VPS35L (VPS35 endosomal protein sorting factor like)
- SETD1A (SET domain containing 1A, histone lysine methyltransferase)
- ZNF215 (zinc finger protein 215)
- TLN1 (talin 1)
- EEF2KMT (eukaryotic elongation factor 2 lysine methyltransferase)
- CA5B (carbonic anhydrase 5B)
- PID1 (phosphotyrosine interaction domain containing 1)
- RBFOX1 (RNA binding fox-1 homolog 1)
- ARHGEF1 (Rho guanine nucleotide exchange factor 1)
- TMSB15A (thymosin beta 15A)
- MAD1L1 (mitotic arrest deficient 1 like 1)
- GUSBP3 (GUSB pseudogene 3)
- ZNF510 (zinc finger protein 510)
- IRF2BP1 (interferon regulatory factor 2 binding protein 1)
- KIAA0319L (KIAA0319 like)
- MYL9 (myosin light chain 9)
- RNF19A (ring finger protein 19A, RBR E3 ubiquitin protein ligase)
- INF2 (inverted formin 2)
- RNF122 (ring finger protein 122)
- IREB2 (iron responsive element binding protein 2)
- TBXAS1 (thromboxane A synthase 1)
- PRSS53 (serine protease 53)
- NBEAL2 (neurobeachin like 2)
- ENTPD5 (ectonucleoside triphosphate diphosphohydrolase 5)
- SLC9A1 (solute carrier family 9 member A1)
- RIN1 (Ras and Rab interactor 1)
- PRELID3A (PRELI domain containing 3A)
- PLEKHF1 (pleckstrin homology and FYVE domain containing 1)
- ETNK2 (ethanolamine kinase 2)
- PLCG2 (phospholipase C gamma 2)
- ALKBH4 (alkB homolog 4, lysine demethylase)
- RHBDF2 (rhomboid 5 homolog 2)
- STARD3 (StAR related lipid transfer domain containing 3)
- THBS3 (thrombospondin 3)
- LY6D (lymphocyte antigen 6 family member D)
- MAP1S (microtubule associated protein 1S)
- SLC16A10 (solute carrier family 16 member 10)
- PDE12 (phosphodiesterase 12)
- ZNF529 (zinc finger protein 529)
- CLEC2B (C-type lectin domain family 2 member B)
- WNT10B (Wnt family member 10B)
- CPNE7 (copine 7)
- UGT8 (UDP glycosyltransferase 8)
- FAM53B (family with sequence similarity 53 member B)
- RBM38 (RNA binding motif protein 38)
- VAT1 (vesicle amine transport 1)
- PTPRS (protein tyrosine phosphatase receptor type S)
- PRRG2 (proline rich and Gla domain 2)
- RABL6 (RAB, member RAS oncogene family like 6)
- IGFLR1 (IGF like family receptor 1)
- KRT8P12 (keratin 8 pseudogene 12)
